Organism: Homo sapiens
Source: Enrichr library LINCS L1000 Chem Pert
Set type: genes differentially expressed after treatment with a drug or compound
Resource: https://clue.io/

Up-regulated or higher (51):
ACAP1 ADAMTS7 ADD3 ADGRE5 AGK ALOX5AP ANKRD34C ARHGAP26 ATP6V0A1 BRD4 CA14 CA4 CACNB1 CALU CARMIL1 CBFA2T2 CEP72 CHD8 CHRDL1 CLCN7 CLEC4A CLPP CNOT6 COL1A1 COL4A3
DENR DKK3 DSG2 EBP EIF2B3 EP400 FGFR4 GCAT GFAP GNB5 HDAC6 JPT2 KIF5C LMO4 LOC644450 LSM14A NAXD NEUROG3 NOSIP RAP1GAP SLC27A3 SLC5A6 TP53 ZSCAN5A ZSWIM1
ZWILCH

Down-regulated or lower (35):
DFFB FKBP14 EED CASKIN2 ADH5 DTL PIP4K2A ATP6V1D FRZB ISL1 HCG4B OCEL1 PUS7L DNM1L PRPF4 WNT7A REEP4 PKLR LARP1 CENPC TRAM2 GMDS WSB2 OR10J1 GNL2
NOLC1 AQP9 JMJD7 EML3 GOLGA2 APOE ASB4 DYRK2 HSPH1 MPP3

Set: CPC014 HEPG2 6H-a-1065-10.0
